# Cerebellar Mecp2-Null Data Set GSE105045 1

Organism: Mus musculus
Source: Enrichr library RNAseq Automatic GEO Signatures Mouse
Set type: genes differentially expressed between conditions of a GEO RNA-seq study

Up-regulated or higher (250):
1700025G04Rik, Ablim1, Acvr2a, Adamts15, Adcy1, Adk, Aff1, Agap1, AI593442, Amigo2, Ap3m2, Apoo-ps, Arglu1, Arhgap10, Arhgap21, Arhgap26, Arl4c, Auts2, B3galt5, Baz2b, Bhlhe40, Brinp3, Cabp7, Caln1, Camk1d, Camk2d,
Cap2, Cbx7, Ccdc166, Cd24a, Cd83, Cdc20, Cdc7, Cdk14, Cdk19, Cemip2, Cep131, Cep72, Chn1, Chst15, Cirbp, Clstn2, Cntn3, Cntnap2, Cntnap4, Cntnap5b, Coro6, Crim1, Crtam, Csrnp3, Cux2,
Cyth1, Dab1, Dact1, Ddx51, Dgki, Dipk1c, Dipk2a, Dlg1, Dlgap1, Dnah11, Dock4, Ebf1, Efna5, Egln3, Elmod1, Entrep2, Ephb1, Erbb4, Esrrb, Esrrg, F3, Faap20, Farp1, Fbxo31, Fbxw7,
Fign, Flnb, Flrt3, Foxred2, Fstl4, Galnt17, Garnl3, Gfra1, Glul, Gm16125, Gm6483, Gm8707, Gprasp2, Grem1, Gria2, Grk3, Guf1, Hcn1, Hs3st1, Hydin, Igha, Ints2, Irak1, Irx3, Itgav,
Itsn1, Kbtbd11, Kcnh7, Kcnj16, Kcnmb4, Kif26b, Krabd3, Ldlrad3, Leng8, LHFP, Lifr, Lnx1, Lrp1b, Lsamp, Magi2, Malt1, Maml3, Map3k9, Map7, Mapk12, Mast4, Mef2a, Mef2c, Mgarp, Mllt3,
Mlph, Mpdz, Mtmr7, Mturn, Mysm1, Nap1l5, Ncald, Nell2, Ngp, Nmnat2, Nop56, Nova1, Npr1, Nptx1, Nptx2, Nrip1, Nrp2, Nsf, Ntng1, Nuak2, Obscn, Ofd1, Osbpl3, Pam, Patj,
Paxbp1, Pbx1, Pbx3, Pcdh7, Pcif1, Peg10, Peg3, Penk, Phf24, Pitpnc1, Pkd2l1, Plagl1, Plch1, Plcl2, Plekha5, Plod2, Plppr5, Ppm1l, Ppp1r9a, Ppp2r2b, Prdm8, Prelid3a, Prkca, Prkcb, Prkcd,
Prkce, Proz, Prr16, Ptpru, Pus10, Pygm, Rassf3, Rassf8, Rcor3, Reck, Reln, Rims3, Cck, Rnmt, RP23-253I14.4, Rreb1, Cabp1, Scn1a, Scn9a, Secisbp2, Sema5a, Setd1a, Sez6l, Sfxn2, Sgpp2,
Sipa1l1, Sirt4, Slc16a10, Slc16a6, Slc24a2, Slc7a14, Smad9, Smyd3, Snhg11, Sorbs1, Specc1, Spon1, Sptb, Srrm1, Srrm2, Stat5b, Svep1, Syndig1, Szt2, Tanc1, Tardbp, Tbc1d30, Tenm2, Tex261, Tfrc,
Tle4, Tmem132c, Trim39, Trio, Trp53bp2, Tshz1, Tspan5, Ttc28, Ttc3, Tubgcp6, Usp6nl, Vamp1, Vav3, Vipr2, Vmn2r2, Vps33a, Wsb1, Zbtb20, Zc3h6, Zfp365, Zfp395, Zfp692, Zfpm2, Zim1

Down-regulated or lower (250):
Lypd1 Dbn1 Smim45 Sstr1 Mycn Rhbdl3 Olfml1 Ccnd1 Id3 Ier2 Arhgef40 Tnfrsf12a Nrsn1 Spry4 Gad2 Gpr26 Mllt11 Tmtc1 Scn3b Trp53inp2 Dhcr24 Emc2 Gm21983 Adcyap1r1 Fdps
Stk17b Pllp Igf1 Fads1 Gchfr Adamtsl2 Chd3 Zfp36l1 Vgf Dpysl4 Zfp185 Arhgdig Ptprn Myl6 Kcnh3 Arhgap4 C1ra Ttll9 Ddr2 Camk2n1 Pnma2 Fam117a Stum Igfbp2 Efhd2
Rorc Tafa3 Csf1 Coch Dynll1 Atf3 Cox6b2 Nxph4 Dpysl3 Adamts4 Xlr3c Cacng4 Hmgcr Marcksl1 Vtn Emp2 Polr3k Rcor2 Sbk1 Hapln1 Emid1 Ppp1r18 Stk26 Dhcr7 Panx1
Cnih3 Gabra3 Nid1 Fads2 Pcyt1b Syt6 Rflnb Vstm2a Adcy5 Tagln3 Col9a3 Sox12 1700003F12Rik Mmp15 Myadm S100a10 Cyp46a1 Lrrc55 Postn Cplx1 Pcdh12 Dnah7b Cish Fgf7 Ipcef1
Ecrg4 Ankrd45 Fam20c Col5a2 Nlgn2 Igf2 Slc6a7 Grm2 Ppm1j Epn3 Hcrtr1 Aqp1 Unc13d Ngef Mcam Klk6 Col14a1 Plp1 Necab3 Cacna1e Grin2d Plppr4 Idi1 Gsn RP23-359P19.1
Eml2 Mecp2 Bsg Cmya5 Rdh5 Mal2 Dbi Sstr3 Paqr6 Ephb6 Gpr17 Tmem38a Actl10 Tmem255a Wdr86 Dok4 Clvs2 Syt7 Idh1 Rph3al Igsf1 Mdga1 Smpdl3a Ccnd2 Plxna3
Jun Nrk Gpr161 Ebp Dbndd2 Fabp3 Abca8a Cnih2 Serpinh1 Arhgef19 F5 Kcnn3 Midn Mdfi Trpv4 Fabp7 Slc16a2 Gm12338 Rhoc Tmem191 Atp2a3 Ckmt1 Plxdc1 Msmo1 Ptpn5
Hpcal4 Ca4 Stc2 Prrg3 Nectin2 Tmsb4x Ca9 C1ql3 Sod3 Scg2 Hcfc1r1 Vwa5b1 Nek2 Pdia4 Itm2a Nsmf Nes Pcp4l1 Gm4294 Col3a1 Ly6h Rgs8 Ephx2 Zcchc12 Wwc1
Opn3 Clic1 Sst Tmem158 Cyp2s1 Scube1 Mog Lemd1 Trank1 Tor4a Cmtm5 Egr4 Svil Fdft1 Gckr Wiz Slc30a3 Gad1 Cbarp Fgf11 Sost Thy1 Slc7a10 Gdf11 Megf11
Mme Nsdhl Dennd2b Avpr2 Pax2 Kcng4 Plxnb3 Tmsb10 Espn Hmgcs1 Cadm4 Bmerb1 Cyp51 Wfdc2 Ass1 Gltp Aplnr Pter Gfap Col11a2 Fxyd7 Gabbr1 Vim Pcsk1 St6gal2

Study: GSE105045
